Gene list: A549 G007-LK 10UM 72H
Species: Homo sapiens
Database: Enrichr library Sciplex Drug Perturbation Signatures 2025
Set type: genes differentially expressed after treatment with a drug or compound
Resource: https://jaspar.elixir.no/

Up-regulated or higher (500):
EPB41L5 PTPRM GTF2IRD2B SRPK2 RALGAPA2 CATSPERB TMEM165 PTPN12 PLEKHA5 ZC3H14 KIF13B PLCB4 MORF4L2 OSBPL10 BTG1 ACVR1 TMSB10 RBM47 MSN ARHGEF28 PDE7A DHRS3 ABCC3 DUSP5 PLAUR
NAMPT ZNF652 INO80 SEC24A ZZZ3 CIRSR FBXO11 PDS5A RABGAP1 ARFGEF3 ELMO1 ZZEF1 ELOF1 LONP2 SPAG9 MUC5AC TBC1D8 DNAAF9 TRAPPC9 WWP2 GORASP2 EEPD1 SRPK1 DENND4A ATXN2
TMEM44 POU2F1 ABR NBEA ANKFY1 IRS2 KIAA1549 WDR33 SLC35F5 TRIP11 SPATA7 AQR DCBLD2 SND1 ANKMY1 MAML3 CCNYL1 NOSTRIN HMG20A SESTD1 RAP1B KMT2C SNX4 SMOX PSEN1
FA2H TMC5 CD55 NR4A1 OTUD5 ZFHX3 SAMD12 ANXA7 ANGPT1 RHOA GGNBP2 ZNF75A ARHGAP26 MMAB POC1B GFPT1 ESYT2 COPA RORA CDC42BPB ERN1 WAC NRP1 XRCC5 FOXJ3
PYGB SFMBT2 ASAH1 ETF1 CTTNBP2NL RAB6A CDR2 MYO1D ANKRD18A FAF2 ZER1 STK39 CAPN8 RIN2 GDF15 PDXDC1 LIMA1 SLC25A33 PDZD8 PCNX2 GNB1 MON2 TMED10 NEDD9 CRIM1
OPHN1 MXD4 PTEN ARB2A ATL2 DIAPH2 ARFGEF2 PCDH9 RAP1GAP2 CYP20A1 SPPL2A GOLGB1 LPGAT1 PARVA PTPRA ETFA ITGB5 PHLDB2 GNE ACTR2 ISG20 NR1H2 PAFAH1B1 EPB41 MLPH
SMARCA1 ETV6 MUC5B STOX2 MAP3K2 THOC2 SMYD3 ABLIM1 RAB1A LRRFIP2 RRBP1 RNF217 DNAJC16 SLC2A13 SLC31A1 MAPK8 ADGRL2 FAM133B SBF2 DPYD ZNF518A TET1 ACBD3 LDLR TMTC2
IBTK FN1 SH3PXD2A TNRC6B ITGB4 TRIM44 LGALS12 NHSL1 FOSL1 GRAMD1A PCNX4 RPS6KA3 CTSL MACROD2 SLC23A1 RAB5A FHIT HOMER2 EFNA5 RASSF3 MTUS1 GOLGA4 MYO18A IGF2BP2 NPAS2
HLCS TIMP1 PGPEP1 ABHD12 PPP2R5C NDUFS4 RBM39 AFF1 RNF149 IMMP2L WSB1 AKR1A1 ANXA13 AP3B1 ARID4B BCAS3 DMWD SOX4 DGLUCY MLLT10 TFPI ASPH DENND4C SKIL GMDS
TESC TBL1X RAB2A DCDC1 RHPN2 MED29 PPARA MARCHF7 NR1D2 SMOC1 KIAA1217 RBM41 PRKAA1 IGFBP3 VPS13C PRKN ATRX NFAT5 GALNT15 PSMD11 XRN1 CCDC91 TBC1D16 KANK1 ANKIB1
ARRB1 FMNL2 DHX32 EXOC4 UGCG MAST4 MCU TAF15 TBK1 TMEM51 BMPR1B AGO2 FOSB TCAIM ALDH3A2 SLC25A26 CHD6 MED13 SLK LMNA SH3D19 ANXA4 TNRC18 SHLD1 HIPK2
SEPTIN9 YWHAZ FER1L6 MARCKS PLD5 ZFAND3 LIN52 YAP1 EPS8 EZR CDV3 SEC24D AGAP1 SETD2 KLHL5 BMERB1 GABRB3 MTMR12 THRB DPP8 OGA PLEKHG2 ACYP2 GARNL3 TFF1
LRMDA SQSTM1 WDR72 ACBD6 SMURF1 ZNF592 MAST2 CNTNAP3 FCGBP TET2 FAF1 EIF4B CACNA1D PTGS2 KCTD1 LIMCH1 MED27 FBXW8 SRSF4 VEZT LRP11 ELOC PPP6R2 PI4KA PRSS3
SHTN1 ABHD3 EIF2AK3 SMAD2 ALDH18A1 CA12 CNTNAP3B TTC6 SNRNP70 BICD1 ERO1A KHDC4 MYH9 CYB5B UBE2H PLEKHH2 TACC1 ERC2 LUC7L3 DSTN CRK UBE2K BRAF UBTD2 DNMBP
WIPI1 ATOSA NRG1 CLDN2 ASPHD1 MBD5 RAI1 SNTB1 UGGT1 MSRA SVIL FOXP1 MICU2 ITFG2 IRAK2 PRR12 UBXN4 CNIH1 PRKCA BIRC6 KYNU HM13 PLD3 ATP9B LRBA
MDM4 FOCAD NUP98 BRWD3 INO80D TM4SF4 FARP2 RASEF HSCB PKN2 CSNK1D FAM107B HIP1 FAM168B SLC44A1 SCFD1 BAG1 TMEM263 CLIC4 PRKRIP1 RPL12 RAB27B PEAK1 NLK HSPA9
GLG1 PIK3CB KIAA1191 PRPF38B RAPH1 ANKRD27 TP63 UBE2Q2 SLC12A2 PSD3 CREBBP PSME4 FBXW7 FILIP1 MTCL1 ST6GAL2 OGDH GSE1 TPST1 DOCK5 CACNG6 PDE1C RGS17 ADAM17 KDM4C
TOGARAM1 AMBRA1 BAIAP2L1 PPP3CC CASK DCAF5 FER CP RPL13A ADAMTS10 RNF13 FUBP3 SLC4A7 FOXO1 SH2D4A ITFG1 CFAP44 PMEPA1 ABCA3 USP6NL TMEM156 SRC UNK DAPK2 TCF25
OPA3 SHANK2 PAIP2 TACC2 LRRFIP1 MAP4K5 SMURF2 DNAJC1 BAZ1B GPD2 ATE1 VPS54 CYP3A5 TMEM117 PITPNA ZBTB20 OSBPL9 CSTPP1 EXT1 NR2C2 UNC13A NUMB PAPSS2 GCNT3 KIAA0232
DOCK9 SENP5 IDE DIP2B COL4A5 ARHGEF12 RAB10 RPS7 AKT3 PPP2R5A SPAG7 CXADR WIPF1 TANC2 UBR5 AGR2 DAZAP2 KAT6B CSGALNACT1 NF1 GPCPD1 SIK3 EML4 BBS9 RNF24

Down-regulated or lower (500):
FNBP1L, MITF, NBAS, DENND1A, CAMTA1, PRDX1, TMCC1, DTNB, TPX2, CERS6, TGFBI, MAP3K1, SINHCAF, CLIP2, ARHGAP11B, BCL2L1, PHGDH, BSG, GTF2I, RPS14, RPLP1, TGFB2, GCNT2, RBL1, PUM2,
TTC28, CAVIN1, MCMBP, SERPINE1, RGS20, SRRM1, ANO6, ADAM9, ZFC3H1, CEP290, NUDT19, NRBP1, WDR59, GPRC5A, MLXIP, MAP3K14, TCAF1, CCND3, MISP, ARPC5, PDIA3, CHD9, SEC62, SYBU, STYXL1,
PDE4D, PTPN14, KIFC3, IPO11, FBL, MSL2, TBX18, TMEM120B, PAPPA, MGST3, TBC1D5, GLS2, DUSP16, TPR, CKAP5, GLIS3, AKR1B10, KIF5B, GPC6, FRAS1, FARS2, RICTOR, TASP1, NFIA, RSU1,
HACD3, RBM20, HNRNPU, BICC1, TGOLN2, EDN1, NME1, NUP107, FAT1, IPO7, CD151, PDIA6, RBFOX3, RACK1, MED13L, HERC4, CALU, NUCKS1, TK1, CTCF, RDX, RPS20, SMARCAD1, CCDC57, MSRB3,
FCHSD2, DNAJC7, LSM5, EGFR, RPL19, BRIP1, HEATR5A, NFE2L2, FDPS, ARHGEF9, MYADM, DHX57, PARD3, KRT8, PTBP3, HSP90AB1, HSDL2, NUP214, DDB2, RBM15, USP3, KRIT1, PHF21A, IGF2BP3, AHNAK,
MKI67, CELF1, TKT, RNF213, DTL, CYP2S1, CMIP, POLE, GPR75-ASB3, PIAS1, RPSA, DICER1, MZT2A, KRT81, TM4SF20, ATP2B1, PFKFB3, RPS24, GALNT14, CTPS2, ZFR, DNAH14, PIR, SOCS5, TNS3,
RPS19, EIF4G1, CEP192, MDM2, ROCK2, DDX17, HSPA5, CRTAP, OSGIN2, WNK1, TPM1, MYO1E, MGST1, HSP90AA1, ATAD2, RPLP0, ABTB3, SDC1, CENPF, KAT6A, GSTCD, HGD, THSD4, PRPF8, CELSR1,
ANXA1, NPM1, TM4SF1, RPL32, UEVLD, SLC3A2, FLOT1, NRDC, ZNF638, MRTFA, BRI3BP, MACF1, MEGF9, DAD1, NCAPD2, ERRFI1, KRT7, RPS16, EMC3, SON, COX8A, TRPM7, TOP6BL, MAP7, ACACA,
DSG2, AHCYL1, ZRANB3, TNPO3, MPRIP, MRPL45, PTPRG, SLTM, ANTXR1, CCT7, CFLAR, RPL28, CAPNS1, ARHGAP21, GSTP1, PKP4, AP2A2, METTL15, SPATS2, KIF11, LPP, DARS1, TMOD3, NASP, B4GALT5,
PRPF40A, KTN1, PTP4A1, CEP128, PDE8A, TFCP2, FTL, DCDC2, NUP205, PTMS, NHP2, MFSD8, VMP1, SYNE2, ZNF586, PTGR1, C5, ABCC4, ABL2, GAPDH, SYNGAP1, TTC7A, TSKU, PSMD5, ACTN1,
SRGAP1, YWHAE, CDK19, GPX2, TLN2, IQGAP1, SSH2, NRIP1, AKR1B1, TRIM28, HERC1, ZSWIM7, FRMD3, TLN1, ARL15, ANAPC11, MTHFD1L, DIAPH3, CNNM1, FZR1, ZNF146, SGMS1, PRRC2B, SF3B1, ATP1B1,
AOPEP, ASAP1, ENO1, BOD1L1, AKR1C1, GKAP1, VIM, ACTG1, CLASP1, RPS2, PKM, ZMPSTE24, IQGAP2, WWC1, TP53I3, SLC38A10, TRAM1, STAT5B, MAPK10, RBMS2, SLC2A3, PRKCSH, SKAP2, NCEH1, CKAP4,
MYO19, AREG, UBL4A, CPLX2, SLC1A5, GJD3, UVRAG, RPLP2, FADS2, SLC7A5, NRP2, TOP2A, EVA1C, NIPSNAP1, HSPD1, GANAB, PBX1, CYP24A1, TUBA1B, SRP72, KIF13A, SYT1, TMEM245, PDXK, EGLN1,
GARRE1, DNM1, ANXA2, PRIM2, HACD2, CASP8AP2, MTCL2, POTEF, BRCA1, ZMYND8, LRIG3, CUX1, VCP, PAPOLA, TOR1AIP2, JAK1, SET, CNOT12, PLOD2, HSP90B1, KNTC1, NUAK1, SIPA1L3, NR3C1, CLPTM1,
HOOK3, PA2G4, EPB41L1, TUBB, EIF1, IGFBP4, HIF1A, ATP5F1B, USP34, DHX8, CTBP2, NSMCE2, ABHD2, MYO5C, SCAI, WWOX, DDRGK1, ABCC2, IGSF1, ASPM, UBE2L3, HDLBP, DARS2, TPM3, UBE4A,
WDHD1, SLC9A7, LANCL1, MUSK, INTS9, PLIN3, GPATCH8, RAD51B, PTRH2, BUD23, SPIDR, UBE3C, DNAJC10, JPT1, SLC2A1, SNRPB, COX7C, ARHGAP32, GCFC2, CHCHD3, CENPP, TCF7L2, STK24, FLNA, MRPS18B,
SOCS6, PPP1CA, KPNB1, SUPT16H, TXNRD1, RPL27A, RO60, IARS1, MYOF, SMC4, PPP4R3B, EIF4G2, RPS8, STT3B, GLI2, TPI1, PARD3B, STIM1, PALLD, AKR1C2, KRT18, ALDH1A1, AKR1C3, SLC39A10, NCOA7,
PRKDC, RERE, FLNB, MORC4, FANCI, SKIC3, MEIS2, PRC1, FBXO34, CCT5, SCD, FANCA, ATP8B1, PFN1, GOSR1, IGF1R, RAI14, GBE1, DENND5B, HSPG2, CBX3, KIF4A, LRPPRC, HP1BP3, PROCR,
CDK5RAP2, PPM1G, ABL1, LSM14A, ARHGAP18, WWTR1, DDX1, IL13RA1, ITPR2, NRCAM, GNPDA1, LTBP1, RUVBL2, SNRPD2, ACLY, HNRNPUL1, AP3D1, ACTN4, PDE10A, SMARCC1, PLPP1, NR6A1, ZNRF3, TUFM, RPS3,
SH3RF2, SURF4, DHDDS, NQO1, SPTBN1, ALDH3A1, FAM222B, POLR1A, GATAD2B, CHD8, TMPO, RHOBTB1, MPG, GOLM2, SUGP2, PCNA, KDELR1, TTC19, CHN1, POLK, XPO5, MYO10, OLA1, GALK2, ADAR
